Organism: Homo sapiens
Source: Enrichr library Disease Perturbations from GEO
Set type: genes differentially expressed in disease samples or models against controls
Resource: http://www.ncbi.nlm.nih.gov/geo/

Up-regulated or higher (286):
S100B, MIR155HG, KIT, HPGDS, LOC100131262, MS4A6A, TCN1, LINC01260, FBP2, THAP9, PTGS2, SLCO1B3, HCAR3, CST2, FAR2, SLC26A8, CD200R1, LOC100505592, CDC25C, SCEL, FADS6, SCIMP, LRRC31, ADORA3, SYNDIG1,
SDCBP2, SHCBP1L, SLC12A8, PRSS56, KCNA3, PROC, SHH, GIMAP4, STATH, LRRC8C, PHACTR3, DPYS, SACK1D, PTGS1, BHLHE23, NLRP5, ASGR1, TMEM200A, COX7A1, ZNF366, TTTY1, RASGRP3, GIMAP2, TACC3, CXCL14,
KLF9, ADGRE3, TMPRSS11D, ASRGL1, CD1C, PURPL, TNIP3, LOC100505909, CALB2, HLA-DQB1, CTSW, CENPA, STAB1, KLRD1, HLA-L, ACSM1, ECSCR, NUP210L, OR4D5, LILRB5, TAL1, XRCC6P5, DEPDC7, TPSD1, CEP55,
PSPH, CXCL13, LPL, TREH, MMP1, FKBP5, BTK, KLRC3, SCML4, GUSBP5, CYP1A1, GTSE1, HLA-DRB6, SERPINC1, LOC653581, SFTPC, KLHL10, LRRC4B, XCL2, PTPRH, KRTAP4-5, TCIM, KIF18B, TM4SF20, ADRB2,
STAP1, PSCA, KBTBD8, IL18R1, ZFP57, GAPT, FAAP24, SIGLEC1, CD1B, IFI27, F5, TEKTL1, GSTM3, BATF3, NEUROG1, KCNK17, LOC100506737, INHBA, PSG4, CTAG1A, PPARG, HLA-DQA1, PARVB, TRIM31, SLC22A16,
ZNF205, CD101, P2RY12, TARP, DHDH, MTNR1B, ASCL3, PEX6, PNLIPRP2, FRMD1, LINC00892, CLEC12B, IFIT2, B3GNT6, EGR4, CD84, HLA-DPB2, CXCL10, ABO, KLRK1, MRC1, SPC25, PCOLCE2, IL33R, ABCG4,
BARHL2, CCDC27, IFNG, IRX1, ADRA2A, VENTX, DKK1, NMRAL2P, GATA1, CXCL11, P2RX5, SLC18A2, ALKAL1, MAN1A1, UPK1B, NAPSB, FLJ31713, SLC39A8, CXCR6, NOS2, NCAPG, CXorf65, SAA2, MATN1, CPA3,
OR52K3P, DDX4, SMIM24, C5orf52, SEPTIN1, TPSAB1, KLHDC7B, MGAM, CEACAM5, SGK1, ERAP2, LAIR2, IGSF6, CYP4F11, LOC100288675, CEACAM8, PLAT, TFEC, ALOX5AP, HPGD, AKR1B10, LCE3C, MIR1-1HG, ATP13A5, ANO7,
KRT1, CYP3A4, IL17C, CD300LF, TRIML1, CCDC144NL, ZNF812P, PVALB, LINC00608, MCEMP1, TPO, SCRT2, USP32P1, FOLR3, CDY2A, CLEC7A, AGRP, UBL4B, SIGLEC12, COLEC12, MPP4, OMD, KIF14, LINC02899, ANLN,
POSTN, SLC31A2, ELSPBP1, CCDC62, THBS1, FLVCR2, HOXC6, NLRP4, TLR10, MGC12916, ME1, TRIM63, CCL26, AIM2, CATSPER1, EVI2B, MS4A2, HLA-DQB2, GSTM5, MUC2, FETUB, PIF1, KBTBD11, BST2, PNMT,
TAF7L, CCDC144BP, ASPM, ATP6V1G3, HLA-DQA2, FOSB, MYOM2, PTN, DHX35, CLCA1, SUN5, HP, RETN, NKAIN2, HPR, GSTT2, CT83, GPA33, CD69, PRSS1, SIGLEC11, GPR34, NCR1, CST1, SLC5A8,
PEBP4, SLC16A14, SERPINB9P1, POU3F3, PDK4, RHEX, KRT40, EPSTI1, AJAP1, NPBWR1, MIA

Down-regulated or lower (314):
A2M, ABI3BP, ACACA, ACTG2, ACTN2, ADAM21, ADAMTS15, ADAMTS5, ADGRL3, AFDN-DT, AGBL1, ALAS2, ALPL, AMY1C, AMZ2P1, ANKRD30BP3, ANO4, APOD, ASAP1-IT2, ASCL1, ASPG, ATP4B, B3GAT1, BEAN1, BEX1,
BFSP2-AS1, BICC1, BMP5, BTNL3, C10orf62, C17orf78, C20orf203, C6, C9, CA10, CADM2, CATSPERT, CCDC8, CCL2, CCN5, CD34, CDH13, CDH18, CFHR4, CHI3L1, CHP2, CILP, CMTM2, CNGA3, CNTD1,
COL1A2, COL6A2, CORO2B, COXFA4L2, CPEB1, CRABP2, CSGALNACT1, CT45A5, CWH43, CXCL12, CXCL6, CYP1B1-AS1, DACH1, DCN, DDC, DEFA3, DLGAP2, DSPP, ECM1, EGFEM1P, EMCN, ENPP2, EPB41L2, ERP27, FAM111B,
FAM151A, FAM153B, FAM162B, FAM167A-AS1, FAM20A, FAM238A, FAM238B, FAM238C, FBN1, FBXL19-AS1, FBXO2, FGF20, FGF9, FHOD3, FLJ34521, FLJ38379, FLRT2, FOXA2, FOXR1, G0S2, GAL3ST1, GALM, GFPT2, GOLGA6L6, GP5,
GRM5, GSTT1, HABP2, HAPLN1, HBA1, HBA2, HBB, HBD, HBG1, HBG2, HBM, HBQ1, HCG23, HEMGN, HNF1A-AS1, HOXB2, HOXB5, HPCAL4, HSD11B1, HTR2A, HTRA3, IGHG4, IGHV3-30, IGKC, IGSF9B,
INGX, INSYN2A, ITLN1, ITLN2, ITM2A, IVL, JAM2, JCHAIN, KCNA1, KCNA4, KCNJ16, KCTD8, KEL, KHDRBS2, KLHL4, LEFTY1, LGI4, LGSN, LIN28A, LINC00309, LINC00466, LINC00506, LINC00944, LINC01111, LINC01506,
LINC01587, LINC02145, LINC02381, LIPI, LKAAEAR1, LMO3, LOC100128219, LOC100129397, LOC100129781, LOC100130193, LOC100130256, LOC100131150, LOC100131289, LOC100132014, LOC100132593, LOC100133131, LOC100134317, LOC100294362, LOC100506699, LOC100507387, LOC100509780, LOC101929140, LOC101929762, LOC283454, LOC283701,
LOC389906, LOC401433, LOC440040, LOC51145, LOC642620, LOC90834, LRRC4C, LRRC63, LRRC9, LTF, LUM, LY6G5C, MAOB, MDGA1, MEGF11, MFAP4, MGARP, MGP, MICOS10P1, MOGAT2, MSRB3, MSX2P1, MTNR1A, MTUS2, MUC5B,
MYBL2, MYH11, NACAD, NALF1, NANOG, NAV3, NEB, NELL1, NEU4, NEXN-AS1, NFAM1, NLRP10, NODAL, NOL4, NPTX2, NPY2R, NR2F1, NR2F1-AS1, NT5C1A, NUDT14, OCR1, ODF1, OPN1SW, OPRL1, OR4C46,
OR51E1, OR8G1, P2RY8, P4HA3, PAX8-AS1, PCDHGA3, PDGFRB, PEG10, PGLYRP4, PITX1-AS1, PLK5, POM121L9P, PP12708, PRKCB, PRSS36, PRUNE2, RBP2, RELN, RGN, ROBO2, RPE65, RPRML, S100A12, SCARA5, SCG5,
SCGB3A1, SCGN, SCN4B, SCN7A, SCUBE3, SFRP1, SFTA1P, SH3GL2, SHISA3, SLAMF7, SLC15A1, SLC22A13, SLC5A7, SLITRK5, SNAP91, SOD3, SOX1-OT, SOX9, SOX9-AS1, SPART-AS1, SPMAP1, SPMAP2, SPOCK1, SPP1, SPRR2D,
SPRR3, SPTA1, SSTR5, STK32C, SUSD2, SV2B, SYCE1, SYNM, SYT1, SYT13, TAFA5, TAS2R20, TCERG1L, TCF21, TEX56P, THNSL2, THSD7A, TLL1, TMEM45A, TMPRSS11B, TOX, TPH1, TTTY2, TTTY3, TUBB2B,
TWIST2, UBE2QL1, VCX3A, VIP, VN1R1, VWDE, WNK4, WSCD2, XIST, YIPF7, ZNF169, ZNF295-AS1, ZNF664-FAM101A, ZNF80

Gene set: Asthma DOID-2841 human GSE43696 sample 635
Study: GSE43696
